Organism: Homo sapiens
Source: Enrichr library Sciplex Drug Perturbation Signatures 2025
Set type: genes differentially expressed after treatment with a drug or compound
Resource: https://jaspar.elixir.no/

Up-regulated or higher (500):
ABAT, ABCA5, ABCC3, ABL2, ABR, ABTB2, ACAP2, ACBD6, ACTG1, ACTR3, ACTR3B, ADAMTS19, ADGRL1, AFF4, AGAP1, AGGF1, AGO4, AHCYL1, AMIGO2, ANK3, ANKRD13D, ANKRD17, AP2S1, APLP2, APOD,
APOLD1, APP, APPBP2, AREL1, ARF3, ARHGDIA, ASXL1, ATF7IP2, ATL3, ATOSA, ATP1A4, ATP5F1B, ATP5F1D, ATP5F1E, ATP5MK, ATP9A, ATP9B, ATXN2, ATXN7L1, AURKA, B2M, B4GALT1, BABAM2, BAG1, BASP1,
BAZ1B, BCAS3, BCAS4, BCL2, BCL2L1, BMERB1, BMP7, BRI3BP, BSG, BZW2, C2CD3, CA12, CACNA1C, CALM1, CAND1, CAPN13, CAPNS1, CATSPER2, CBFA2T2, CBX5, CC2D1A, CCDC57, CCDC83, CCT3, CCT4,
CDC27, CDC42EP4, CDH18, CDK4, CELF1, CENPB, CENPE, CEP126, CEP170, CEP95, CERS6, CLASP1, CLDN3, CLSTN2, CLTC, COL18A1, COPS6, COPS9, COX6C, CPA6, CRK, CST3, CTNNA1, CTSD, CUEDC2,
CYBA, CYP1B1, CYRIB, D2HGDH, DAAM1, DAZAP2, DCAKD, DCP1A, DCPH1, DDX27, DDX41, DEGS2, DENND4A, DENND4B, DIP2A, DMAC2, DMXL2, DNAJC1, DNAJC16, DNM2, DNMT1, DOCK5, DOCK6, DTYMK, DVL3,
DYNLRB1, ECE1, ECHDC2, EDF1, EEA1, EEFSEC, EIF2AK2, EIF2S3, EIF5, ELAPOR1, ELOVL1, ELP2, EMC3, EML4, ENO1, EPS8, ERBB2, ERBB4, ERC1, ERC2, ERGIC1, ERO1A, ESR1, ESYT2, EVL,
EXOC4, EXOSC10, FAM13B, FAM168B, FBH1, FIS1, FKBP5, FLNA, FLNB, FNIP2, FOXN2, FREM2, FRMD5, FUT8, FYCO1, GAPDH, GCN1, GIGYF2, GINS1, GMPS, GNA12, GNB1, GOLGA2, GOLGA8B, GPATCH2,
GPD1L, GPR107, GRN, GSE1, GTF3C1, GTSE1, GXYLT1, H1-10, H3-3B, HDAC1, HDAC5, HECW2, HERC1, HEXA, HM13, HMCN1, HMGCS1, HMGXB4, HNRNPD, HNRNPK, HS2ST1, HS6ST3, HSH2D, HSP90AB1, HSPA9,
HSPB1, HSPH1, IDH3A, IDH3G, IFI27, IFI6, IFITM3, IFT43, IGDCC3, IMMT, INO80, IPO4, IQGAP1, ISG15, ISG20L2, ITGB4, ITPK1, ITPR2, IVD, JADE2, JUP, KANK2, KAT6A, KDM5A, KIAA0586,
KIAA1217, KIF13A, KIF14, KLHDC10, KNL1, KPNA2, KRT18, KRT19, KRT8, KRT80, KSR2, LAMA5, LARGE1, LARP1, LARP4B, LCMT1, LCORL, LGALS3, LGALS3BP, LIN52, LLGL2, LMNA, LMX1B, LNX1, LOC112694756,
LRP1B, LRRC58, LRRFIP2, LSR, LTA4H, MACROD2, MAP3K20, MAPKAPK5, MARCHF7, MARCKS, MAST2, MCU, MED6, MELK, MEPCE, MINDY2, MKI67, MLH3, MMADHC, MNAT1, MPHOSPH9, MRPL41, MRPS34, MTSS1, MYL6,
MYO6, NCAM2, NCAPG, NCOA2, NDUFB11, NEDD4L, NELFCD, NOMO1, NPAS3, NPEPPS, NPLOC4, NQO1, NRCAM, NRP1, NT5C, NTMT1, OAS3, OAZ1, OGT, OSBPL10, OSBPL8, OSBPL9, P4HB, PARP14, PCED1B,
PCSK6, PCSK7, PDCD7, PDIA3, PER2, PEX14, PHGDH, PIAS3, PIN4, PIP5K1B, PISD, PKM, PLCB1, PLEKHG3, PLIN3, PLXNA4, POLA2, POLR2H, POTEF, PPA2, PPP1R21, PPP1R8, PPP2R1A, PPP2R2D, PPP2R5E,
PPP3CA, PPP4R3B, PRDX5, PRKRIP1, PRMT1, PROC, PRPF8, PRR11, PRUNE2, PSMB5, PTBP1, PTK7, RAD51C, RAD9A, RALB, RALGAPA2, RANBP10, RARS1, RBL2, RBM6, RCOR1, RERE, RET, RHBDF1, RNASE3,
RNF168, RNF19A, RNF41, ROBO1, RPL14, RPL18A, RPL23A, RPL27A, RPL28, RPL31, RPL32, RPL41, RPLP1, RPLP2, RPN2, RPRD2, RPS11, RPS14, RPS15, RPS17, RPS19, RPS21, RPS5, RRM2, RSL1D1,
RSL24D1, S100A10, SACS, SAPCD2, SDCCAG8, SDK1, SEC61A1, SECISBP2L, SEPTIN9, SERBP1, SERINC1, SERPINA3, SETD1B, SFI1, SFMBT2, SFTPA2, SGCG, SHQ1, SIL1, SKA2, SLC24A3, SLC25A1, SLC25A13, SLC25A29, SLC25A43,
SLC35E3, SLC38A10, SLC3A2, SLC6A4, SMAD3, SMARCA5, SMIM14, SNRPB, SNX29, SPATS2L, SPIDR, SPTBN2, SPTLC2, SRPK2, SRSF7, SSH2, STARD13, STAT1, STC1, STMN1, STUB1, STXBP3, STXBP4, SUGP2, SURF4,
SYNGAP1, TBCE, TENT2, TEX2, TFF1, TFG, TGFBR2, THOC2, THSD4, TIMP1, TIMP3, TJP1, TLE3, TLE5, TM7SF2, TM9SF4, TMED3, TMSB10, TMTC2, TNFRSF12A, TPD52, TPI1, TRIB3, TRIM28, TRIO,
TTC13, TUBA1B, TUBB4B, TUBD1, TXNIP, UBA52, UBB, UBE2D2, UBE2E1, UBE2K, UBE3C, UBE4A, UBL4A, UGGT1, ULK1, UQCRC1, UQCRH, USP4, USP9X, UTP20, UXS1, VAC14, VAMP2, VCP, VKORC1L1,
VPS26A, VPS28, WDFY3, WDHD1, WDR45B, WSB1, WSB2, XKR6, XPO1, XRN2, YWHAE, YWHAQ, ZBTB4, ZDHHC14, ZFAND3, ZFYVE9, ZHX3, ZNF394, ZNF516, ZNF518A, ZNF562, ZNF786, ZSWIM6, ZWILCH, ZZEF1

Down-regulated or lower (498):
ABHD2 ACACA ACLY ADAM10 ADCY1 AFAP1 AGPAT2 AHCTF1 AHDC1 AK1 AKAP10 AKAP11 ALCAM ALKBH1 ALKBH5 ALMS1 AMZ1 ANKRD11 ANKRD12 ANKRD28 ANO10 ANXA2 APBB2 AREG ARFGEF2
ARHGAP11B ARHGAP5 ARHGEF12 ARID4B ARIH1 ARSG ARTN ASCC3 ASH1L ATG10 ATP2A2 ATP2B1 ATP6AP1 ATRNL1 ATRX ATXN7 BAZ2B BBX BCAS1 BCKDHB BCL9L BMPR1A BPTF BRF1 BRIP1
BRWD1 CAAP1 CAB39 CACNG4 CADM1 CAMKMT CANX CAPZA1 CAPZB CARM1 CCDC170 CCDC6 CCND1 CCNI CCNY CCSER1 CCT2 CD44 CD63 CDK13 CDV3 CDYL CEP350 CERS2 CHD1L
CHD8 CLMN CLNS1A CMSS1 CNKSR3 CNOT2 CNOT4 CRIM1 CSDE1 CTBP2 CTCF CUL5 CUX1 CXXC5 DDX17 DHX34 DIAPH2 DIDO1 DIP2B DIP2C DLG1 DNAJC22 DNAJC7 DNASE1L1 DNMBP
DROSHA DSCAM DSPP EEIG1 EIF2S1 EIF3A EIF4G2 EIF4G3 ELAPOR2 ELOF1 EMP2 ENSA EP400 EPCAM ERBB3 ERG28 ERGIC2 ERN1 ESCO1 ESYT1 FAF1 FAM120B FAM222B FANCI FBXO11
FER FGF12 FMN1 FOXA1 FOXN3 FOXP1 FRYL FZR1 GAB2 GALNT11 GANAB GATA3 GATAD2B GBE1 GFRA1 GLCCI1 GNA14 GNAS GOLGA4 GOLGB1 GOLPH3L GPC6 GPHN GREB1 GRHL2
GSK3B GSPT1 H2AC6 HDAC8 HEATR1 HEATR5B HEATR6 HECTD4 HIF1A HIPK1 HNMT HNRNPA2B1 HNRNPC HNRNPU HSPD1 HUWE1 IBTK IER3 IFNAR1 IGF1R IGF2R IGFBP2 IGFBP5 INPP4B ITGA2
ITGB6 ITPRID2 JTB KATNBL1 KAZN KIAA0319L KIAA1958 KMT2A KMT2C KMT2E KNTC1 LATS2 LCOR LDLR LDLRAD4 LITAF LMBR1 LNPEP LONRF2 LPCAT1 LPP LRCH1 LRMDA LRP10 LRPAP1
LRPPRC LRRC37A3 LSM14A LTBP1 LUZP1 M6PR MACC1 MACO1 MAGT1 MALRD1 MAP3K1 MAP4 MAP4K4 MAPK1 MAPK10 MAPK6 MAST4 MDM2 MED12L MED29 MGA MIA3 MIB1 MICU2 MLPH
MTDH MTMR4 MVD MYLIP MYO5A NAALADL2 NBPF15 NCOR1 NDUFAF6 NEBL NECAB1 NF1 NFIB NHS NIBAN2 NMD3 NPDC1 NR2F2 NRIP1 NSD1 NSD2 NT5C2 NTN1 NUCKS1 NUP153
OXR1 PABPC1 PALLD PARD3 PARD3B PAWR PBRM1 PBX1 PCDH7 PCNX1 PCNX4 PDE7A PDE8A PDXDC1 PEBP1 PERP PHF3 PHIP PHTF1 PIK3C2A PIP4K2A PITPNC1 PLCB4 PLEKHA7 PLOD2
PMEPA1 PNKD POLR2A POLR3H PPCDC PPFIA1 PPIB PPM1D PPM1G PPP1R12A PPP1R13B PRKAG1 PRKCI PRKCSH PRPF40A PRRC2C PSME1 PSPC1 PTBP3 PTEN PTGES2 PTPN1 PTPRE PTPRF PTPRK
PUM1 R3HDM2 RAB31 RAB3GAP2 RABGAP1L RAD23A RAD51B RALGPS1 RASAL2 RBM15 RBM25 RBM47 RBMS1 RC3H1 REEP3 REPS1 RERG RFWD3 RFX3 RHBDD2 RMND1 RMND5B RNF130 ROCK1 RPL15
RPL18 RPL3 RPL30 RPL37 RPL4 RPL6 RPL7A RPLP0 RPS2 RPS20 RPS24 RPS28 RPS3 RPS3A RPS4X RPS6 RPS6KB1 RPS7 RPS8 RPSA RSF1 RSRC2 RTN4RL1 RUFY2 RXRA
RYK SACK1B SASH1 SBNO1 SCAF11 SCD SCD5 SDC1 SEC11A SEC16A SEC23A SEMA3C SEPHS1 SERP1 SF3B1 SF3B3 SH3BP5 SH3RF1 SHANK2 SHISA9 SIDT1 SIN3A SIPA1L3 SKIL SLC16A7
SLC23A1 SLC25A25 SLC38A1 SLC38A2 SLC39A11 SLC39A6 SLC43A2 SLC44A1 SLC4A7 SLC7A1 SMARCC1 SMARCD2 SMG7 SMURF1 SMURF2 SNRNP200 SNX6 SON SPATA17 SPIRE1 SPOP SPOPL SREBF1 SRGAP1 SRGAP2
SRMS SRRM2 SSR1 STAG2 STAM2 STK24 STK38 STRBP STRN3 SUMF1 SUPT16H SYAP1 SYNCRIP SYNE2 SYTL2 TACC1 TAF3 TANC2 TASOR2 TASP1 TATDN1 TAX1BP1 TBC1D9 TBK1 TBL1X
TCF12 TCF25 THADA THBS1 TMBIM6 TMCC1 TMED10 TMED8 TMEM178B TMEM192 TMEM260 TMEM64 TOMM70 TOP2B TOPBP1 TPM1 TPM4 TPR TRIM37 TRIP11 TRIP12 TRRAP TSEN2 TTC3 TUT7
UBE2D3 UBE2E2 UBE4B UBL3 UBR5 UBXN2A UGDH UIMC1 URI1 USP25 USP37 USP8 UTRN UVRAG VASP VGLL4 VPS13A VPS41 WASF2 WASHC5 WBP4 WDR73 WNK1 WWP1 XPOT
XPR1 YWHAZ ZBTB35 ZCCHC7 ZDHHC20 ZFHX3 ZFP36L2 ZFP64 ZMYM2 ZMYM5 ZMYND8 ZNF146 ZNF148 ZNF217 ZNF292 ZNF3 ZNF609 ZNF638 ZNF644 ZNF721 ZNF791 ZNF83 ZXDC

Set: MCF7 TMP195 100NM 24H
